BRD-K19724398_-666_A375_6.0_h_10.0_um
Homo sapiens, Harmonizome dataset LINCS L1000 CMAP Signatures of Differentially Expressed Genes for Small Molecules

Set type: small molecule perturbation
Association: gene-small molecule associations by differential expression of gene following small molecule perturbation
Measurement: gene expression by L1000 assay

Increased expression (65):
1060P11.3, ACTA2, AKAP8L, AMFR, ANKRD10, ATF3, ATF5, AURKA, BRD2, CCDC92, CCL18, CDKN1A, CDKN1B, CDKN1C, CEACAM6, CHI3L1, CHIC2, CHPT1, CLU, COL5A1, CYFIP2, ELOVL5, EZH2, FAS, FCGR3B,
GADD45B, GATA2, GSE1, HBB, HSPA1A, HSPA4L, INPP1, KDM3A, KDM5B, KIF5C, LPIN2, LPL, MAOB, MAPKAPK5, MARCO, MKNK2, MLF1, MMP12, MYB, NGRN, ODC1, PCDH9, PCM1, PDGFA, PEBP1,
PLS1, PPM1D, PPP1R12A, REEP1, RGS2, RPS27L, SESN1, SSBP2, TAP1, TNS1, TOX3, TP53, TXNL4B, ZBTB18, ZCCHC14

Decreased expression (46):
AARS1, ADD3, AKR1C1, AKR1C3, C11orf71, CADM1, CD36, CDCA4, CHGB, CRABP2, CXCL14, DEPTOR, DST, ERBB3, EREG, FCGBP, FGFBP1, FOSL1, FXYD3, GPNMB, IGFBP3, IGL, IL1A, JCHAIN, KRT14,
KRT5, LGALS3BP, LOC100505650, MAGEA12, MOK, MUC16, MYOF, NLRP2, NRCAM, PLCB1, PMM2, PRAME, PTHLH, RAB38, RPL17, SCAND1, SCGB2A1, SERPINB2, SLC25A6, SNAI2, TNS3
